Organism: Homo sapiens
Source: Harmonizome dataset LINCS L1000 CMAP Chemical Perturbation Consensus Signatures
Set type: small molecule perturbation
Association: gene-small molecule associations by differential expression of gene following small molecule perturbation
Measurement: gene expression by L1000 assay

Increased expression (184):
HSP90B2P, STK25, ITGB5, GABRA4, NUP42, CEL, UMPS, NUP62, FASTKD2, CSTF1, CBR1, HOXA10, MANSC1, TFAP2A, NDUFA10, FASTKD1, TMEM11, STX1A, WDR82, NSUN5P1, OLR1, NXPH3, RAE1, MRM2, MTX2,
TMPO, NELFCD, PLAGL1, DGKB, PEX5L, STAU2, STXBP5L, NIF3L1, SH2D4A, TNIP3, GNG13, AZF1, PCLO, MMACHC, MRS2, LINC00667, CLEC4E, DEK, DSCR4, NEB, NFE2L3, SNRNP35, CTPS1, DHX35, BUB1B,
NEMF, OR7A5, DCLRE1A, TYW2, TMPRSS4, FEZF2, ZBED5, COL10A1, GPATCH4, MXRA5, ADAMTS6, CNKSR2, MMADHC, IFNA4, THAP4, IFNA14, EIF2B3, BTBD8, DNAJC24, FAF1, PMPCB, PCDH7, PPFIA2, SAYSD1, TMEM177,
ZKSCAN4, SULF1, ZNF214, PRR14L, RBMX, OR12D3, CCND1, FASTKD3, PSMD5, DKK2, KDM8, ZNF239, COPS5, AFDN-DT, PRSS21, PSRC1, PRPH2, MTERF4, DEPDC1B, OR6A2, KLHL23, ZNF223, EIF4E2, TDP2, HSD17B1,
PRELID3B, NIPSNAP3B, CHST1, TRAF5, ARF6, LECT2, MGMT, RFC4, ZWINT, ULK2, CDKN2C, ATP5PB, ECT2, AKAP1, CPS1, ZNF180, RNF7, CCL7, ZMYM1, RFPL1S, LRTM1, MEIS1, U2SURP, TMEM168, OBI1,
ZNF702P, B3GALT2, IFNA16, NUP153, EED, ZNF613, LRRC31, KIFC1, UBE2W, DTYMK, STAG3L4, CLPX, CBFA2T2, PTGIS, DUSP12, NCKIPSD, CYP39A1, SEPTIN2, TRMT61B, ZFP64, ZNF174, MRPL22, OR1G1, SPDL1, KLHL20,
HTR2A, GYS2, CYP3A5, KCNN4, TROAP, UBA3, RPP40, CLIC2, TRMT13, NDUFA5, PSMC6, PPP1R8, TMEM186, KIF18B, ZNF839, CLCC1, PSG1, SCRN3, SYT13, PCID2, IFNA7, CDC5L, MCM6, POLR3B, MANEA,
UNG, ANKRD6, RPAP3, PAQR4, METTL18, RBFOX2, COA7, ICE2, VPS52

Decreased expression (165):
ATF3, NFIL3, BAMBI, KLHL21, NPC1, PER1, GPX3, LSS, DHCR7, SRPX, FOS, NOS2, EIF2AK3, IGSF1, IL33R, WIPI1, CLCN6, TSC22D3, MKNK2, UBTD1, TIAM1, KLF2, ARHGAP19, SORBS1, DNAJB2,
NR4A1, MXD1, MBNL2, ATP13A2, ESPN, RCAN1, ASAP3, RABAC1, ADCY8, NMB, IFI6, ZBTB16, ARMCX3, LDLR, HERPUD1, ZZEF1, GLA, ARHGEF18, IRGQ, KRT3, ZBTB5, NR4A2, BAG3, SCD, SIK1,
LIPG, KLF4, TIPARP, NDRG4, ITGA7, JOSD1, PMP22, HPS1, NR4A3, NEFM, VPS13D, PLEKHM1, IDI1, DHCR24, UPP1, S1PR2, CTNND2, RAP1B, FBXO2, ISG20, PPP1R15A, FBLN5, HYOU1, CARS1, GPD1L,
NXPE3, NGFR, HBEGF, CTNS, PTPRE, HABP4, SOD1, PLEKHA4, NRXN1, FABP3, PTN, CELF2, SLC9A1, DDOST, ACKR1, UST, KRT75, DNAJB1, POM121, CRYAB, NANS, TST, SLC1A4, SAT1, NFE2L1,
VPS37B, GPM6B, PCDH9, OSGIN1, GEM, PDIA4, TSC1, FAM117A, NUDT18, MATN4, NPC2, PTTG1IP, ANK2, MCOLN3, DCAKD, RGS2, HMGCS1, MAFF, ISG15, WBP2, ANKRD1, CDK2AP2, PIGR, MAP4, LDAF1,
ZNF385D, SPAG9, BCL2L11, PRPH, LY9, DNAJB4, KCNG1, SYNE3, MIA, NRCAM, MANF, PTPRS, MLEC, TNC, SOX2, TRIB1, SSTR5, TTC39A, PRNP, CHPT1, DEFA6, FADS1, KANK3, SPATA2L, ENTPD7,
THBD, ELL2, ALPL, LCP1, ACHE, LRRFIP2, DYNLL1, APC2, RASGRP2, PFKFB2, CHD1, CORO2B, S100B, ATP1A3, SLC46A3

Gene list: BRD-K65891102
